# Strand-Oriented Culture 24H Presence GSE102305 1

Organism: Homo sapiens
Source: Enrichr library RNAseq Automatic GEO Signatures Human
Set type: genes differentially expressed between conditions of a GEO RNA-seq study

Up-regulated or higher (250):
ABCC1, ABCC4, ABHD17B, ACAD8, ACSL3, ACSM1, ADAM28, ADAM7, ADCY10, AFF3, AGR2, AKAP12, AMACR, ANGPTL7, ANKRD37, APPBP2, ASCL4, ATG12P2, ATP6V1G1, AZGP1, BBS4, BEND4, BMPR1A, BUD13P1, C1orf116,
C1orf21, C2orf76, C9orf152, C9orf72, CACNG4, CADM2, CADPS2, CALR4P, CAP2, CAPZB, CARMIL1, CBLL1, CCDC141, CCN4, CDC42EP3, CDYL2, CENPN, CERT1, CHRNA2, CMC2, CNKSR2, CRISPLD2, CSGALNACT1, CTD-2165H16.3, CYP2U1,
DBI, DHCR24, DIPK2A, DNAJB3P, EAF2, ELK4, ELL2, ELOVL2, ELOVL5, ELOVL7, EML1, ENDOD1, EPHA7, ERRFI1, F13A1, F5, FAR2P1, FAR2P2, FAR2P3, FAR2P4, FGD4, FHDC1, FKBP5, FOXD4, FYRD1,
FZD5, GFM1, GHRHR, GLUD1, GLYATL1P2, GNB4, GREB1, HERC3, HGD, HLA-DMA, HMGCR, HMGCS1, HMGCS2, HOMER2, HPGD, HRNR, IDI1, IGF1R, IGHV3-74, IL15, INPP4B, INSIG1, IQGAP2, JAG1, KCNMA1,
KCNN2, KLF5, KRT18, KRT8, LAMA1, LDLR, LIFR, LONRF1, LOX, LPAR3, LRCH1, MAF, MALT1, MAP9, MBOAT2, MICAL1, MIPEP, MNMIP1, MPC2, MPHOSPH9, MTMR11, MTMR9, MTOR, MYBPC1, NAT1,
NBL1, NCAPD3, NDFIP2, NDRG1, NNMT, NPPC, ODC1, OR7E26P, OR7E47P, ORC5, ORM2, OTUD7B, OTULINL, PACS1, PAK1IP1, PCTP, PDE3A, PDLIM5, PEX10, PFKFB2, PGBD4P8, PGC, PIAS1, PLPP1, PLPP5,
PMEPA1, PNLIP, POTEE, POTEF, PPFIBP1, PPFIBP2, PRAG1, PRKCA, PRKCH, PTN, PTPN21, PTPRN2, RAB27A, RAB3B, RAB4A, RAB6C-AS1, REP15, RHOU, RNF148, RP11-142C4.4, RP11-26J3.4, RP11-525G12.1, RP11-573M3.4, RP11-6B6.3, RP11-712B9.5,
RPS16P5, SASH1, SAT1, SEC14L2, SELENOP, SEPTIN14P8, SFT2D3, SGK1, SLA, SLC15A2, SLC16A6, SLC26A2, SLC2A3, SLC35F2, SLC38A4, SLC41A1, SLC45A3, SMS, SNAI2, SNX16, SNX25, SOCS2, SORD, SPAG17, SPDEF,
SPOCK1, ST6GALNAC1, STARD4, STEAP4, STK17B, STK39, SYNJ1, TAOK3, TBC1D4, TBX15, TENM1, TG, TIPARP, TMCC3, TMEM100, TMEM121B, TMEM79, TMPRSS2, TPD52, TRGC1, TRGC2, TRGJ1, TRGJ2, TRIM36, TRIM49D1,
TRIM53BP, TRPM8, TSC22D1, TTN, TUBA3D, TUBA3E, TUT7, TWIST1, UAP1, UBE2J1, UBXN8, UGT2B11, UGT2B24P, UGT2B28, VLDLR, VPS26B, WIPI1, WWTR1, ZBTB10, ZBTB16, ZBTB24, ZNF350, ZNF385B, ZNF812P, ZNG1A

Down-regulated or lower (250):
ABCA1 ABCA12 ABCG1 ABTB2 AC004057.1 AC009022.1 AC009950.1 AC016708.2 AC090094.1 AC109829.2 AC136616.1 ACKR3 ACSL5 ADAM11 ADAM2 ADGRA2 ADGRB2 AGT AHNAK2 AIDA AK4P1 AMIGO2 ANKRD20A11P ANTXR1 APOBEC3B
APOBEC3H ARHGEF17 ASAP2 ASIC1 ATP11A ATP1B1 ATP2B1 ATP8A1 AUTS2 BAHCC1 BARD1 BCHE BDKRB2 BIRC3 BMERB1 BX842568.2 C1QTNF3-AMACR CAMK2N1 CBLN2 CCDC83 CCDC89 CD274 CDCA7L CDH12P2 CDH24
CDH26 CDH3 CDHR1 CDK18 CDSN CERK CH17-64J14.4 CH507-9B2.1 CHST15 CNKSR3 COL16A1 COL5A2 COLEC12 CT476828.20 CT476828.21 CT476828.5 CTD-3148I10.9 DDC DUSP5 DUX4L17 DUX4L19 E2F6P3 EEF1A1P20 EEIG1 EEPD1
EFHC2 EGR1 ELF3 ELFN2 ELOA3P ENO2 ENTREP2 EPHA10 EXPH5 FAM131B FBXL7 FCGBP FHOD3 FRAS1 FRMPD2 FRMPD2B FYN GALNT14 GAS6 GASK1B GRB10 GUSBP1 H3P6 HLA-A HNRNPA1P73
HS6ST2 HSPG2 HTRA1 IL1RN IL36G INSIG2 KCNAB2 KCNG1 KCNQ5 KCNU1 KITLG KRT75 KRT8P46 KSR2 LGALS3BP LGALS8 LGI2 LIF LIMS2 LINC00680 LRRC31 LRRC4C LRRN1 LUZP2 LYPD6B
MAB21L2 MAN1A1 MANBA MANEA MAP3K8 MATN2 MMP1 MMP10 MMP16 MMP7 NCOA7 NEURL3 NFKB1 NKD2 NLGN1 NLRC5 NOTCH3 NR3C1 NRG3 NT5DC4 NUDT19P5 NXPE1 OLFM2 OPRK1 OR2A20P
OR51D1 OR51E1 PBX1 PCDH11Y PCED1B PCK2 PCOLCE PDE2A PIGR PITPNM2 PKD1P6 PKIB PKP4 PLA2G2A PLA2G2F PLCB2 PLCG2 PLCH1 POU2AF3 PRKD1 PSMC1P1 PTPRR RAPGEF4 RBMS3 REEP1
RETREG1 RFX3 RHOXF1P1 RIMBP3C RIMS4 ROR2 RP11-124L9.1 RP11-1267H10.3 RP11-1280N14.3 RP11-178L8.4 RP11-23J18.1 RP11-432B6.3 RP11-467L19.8 RP11-497H16.8 RP11-603B24.2 RP11-75L1.2 RP11-823P9.3 RP13-177J6.1 RP13-177J6.2 RP5-877J2.1 SDC2 SDC4 SERPINI1 SESN2 SI
SLC1A1 SLC24A3 SLC6A9 SLC7A11 SLC7A5 SLITRK3 SMAD1 SMAD3 SNRPEP4 SORL1 SPDYE2B SRCIN1 SRGAP3 ST6GALNAC5 ST7 STUM STXBP5L SUSD4 SUSD6 SVIL SYTL2 TAFA3 TGFBR3 TGM3 TLL1
TLR3 TLR9 TMEM144 TMEM59L TMPRSS13 TNFRSF21 TNFSF15 TP53 TRIB1 TSPAN11 TSPAN7 TTC9 TULP4 TXNIP UBA7 UGT2B15 UGT2B17 UPK3A VANGL2 VWA2 WLS WNK2 ZDHHC14 ZMAT1 ZNF423

Study: GSE102305
